Silenced gene: DUSP5
Species: Homo sapiens
Database: CM4AI KOLF21J CRISPRi Gene Perturbation Atlas, Harmonizome

Up-regulated genes (281):
ABHD16B, ACBD7, ACKR2, ACTL10, ADAM29, ADRB2, AGT, AGXT2, AKAP17A, AKNAD1, AKR1B15, ALDH3B1, AMIGO1, ANKK1, APOA2, APOBEC3A, APPL2, ARC, ARHGAP15, ARHGAP20, ARHGDIB, ARL13A, ARL8A, ARMCX4, ART4,
ASB10, ASB17, ASCL5, ATP11C, ATRX, AVPI1, BDKRB2, BHMT, BIRC3, BROX, BSND, BTBD17, BTLA, C13orf46, C16orf54, C17orf113, C19orf44, C1GALT1C1L, C1orf105, C1orf141, C1orf232, C20orf202, C2CD4A, C5AR2, C7orf33,
C8orf48, C8orf89, CA6, CASR, CATSPER3, CCDC175, CCDC63, CCDC83, CCNB3, CCR9, CD48, CES3, CFAP206, CHADL, CHST5, CIROZ, CLCN4, CLDN14, CLRN2, COL20A1, COX8A, CSRP3, CTF1, CTXND1, CX3CL1,
CXCL2, CYP2C19, CYP4Z1, CYTH3, DDX43, DEFB110, DMAC2L, DNAAF5, ECM1, EDN1, EGR2, EIF2AK3, EIF4G3, ELAVL4, ELOVL3, EOMES, EPHB3, ESAM, FAM167A, FAM184B, FAM240C, FBXO11, FGD2, FGL1, FLOT1,
FOXC1, FOXC2, FOXL1, FPR1, FRMPD1, GALNT9, GALNTL5, GATA2, GCM1, GLT6D1, GNGT1, GNRHR, GOLGA8N, GP5, GPATCH11, GPR34, GPR55, GTSF1, H3C3, HAPLN2, HAUS6, HES3, HHIPL2, HIGD1C, HIGD2B,
HINT2, HLA-DPA1, HSF4, HSPA6, HTR4, HTRA4, IGIP, IL18R1, IL1B, ISL1, ISLR, JAML, KCNJ10, KCNJ9, KCNT1, KLK12, LAMP3, LEF1, LMBRD1, LRP12, LRRC15, LRRC3, LRRC36, LRRC66, LRRIQ3,
LST1, LTO1, LUC7L, MB, MBD3L3, MBD5, MESP1, MIP, MMP15, MND1, MNT, MPZL2, MRNIP, MSANTD2, MT3, MUC22, MUC6, MYBPC1, MYH13, MYH4, MYO7B, MYPN, N4BP3, NAA25, NACA2,
NANOS3, NEURL1, NGDN, NOBOX, NPFFR2, NRXN1, OPRK1, OR51I2, OSGIN1, OTUD7A, PCDH20, PCDHA5, PCDHGB2, PDCD4, PDE1B, PDE1C, PENK, PIK3IP1, PITX3, PKLR, PLAAT4, PLAC8, PLGLB1, PLPP4, PLSCR3,
PNLIPRP2, POLR2A, PRH2, PROB1, PSAPL1, PTGIR, PTPN20, PTPN4, QRFP, RAB8A, RELL1, RGS13, RGS21, RHCG, RNF113B, RUNX3, RXFP2, SDR9C7, SEC61B, SENP1, SIGLECL1, SLA2, SLC23A3, SLC26A1, SLC36A2,
SLC38A8, SLC45A2, SLC6A17, SLC6A18, SMLR1, SOCS2, SOWAHB, SPAM1, SPATA6L, SPINDOC, SQOR, STRAP, SYNE3, SYT13, TAX1BP1, TCN1, TENM2, TENT5D, TEX11, TIGIT, TIMM44, TM9SF1, TMEFF2, TMEM108, TMEM143,
TMEM215, TMEM217, TMEM238L, TMEM86A, TMIGD3, TMPPE, TMPRSS11F, TNMD, TNPO1, TPPP3, TRIP4, TSNAXIP1, TSPAN19, TSPO2, TTC36, TUT4, UBOX5, ULK4, UNC93B1, UPK3BL2, UROC1, USH1G, VSTM2A, WDR77, WIPF3,
WNT4, XKR3, YOD1, ZC3H12D, ZNF622, ZNF700
